# Sinomenine_NCI-H2347

Organism: Homo sapiens
Source: Harmonizome dataset Tahoe Therapeutics Tahoe 100M Perturbation Atlas
Set type: drug perturbation
Association: gene-drug perturbation associations by differential expression of gene following drug perturbation
Measurement: gene expression by RNA-seq

Sinomenine perturbation in NCI-H2347 cell line (Tahoe Therapeutics)

Increased expression (100):
- HSP90B1 (heat shock protein 90 beta family member 1)
- ZSWIM6 (zinc finger SWIM-type containing 6)
- HSP90AB1 (heat shock protein 90 alpha family class B member 1)
- NPM1 (nucleophosmin 1)
- HSP90AA1 (heat shock protein 90 alpha family class A member 1)
- ABL2 (ABL proto-oncogene 2, non-receptor tyrosine kinase)
- RAB7A (RAB7A, member RAS oncogene family)
- TJP1 (tight junction protein 1)
- ARIH1 (ariadne RBR E3 ubiquitin protein ligase 1)
- APLP2 (amyloid beta precursor like protein 2)
- RABGEF1 (RAB guanine nucleotide exchange factor 1)
- DSPP (dentin sialophosphoprotein)
- ANXA1 (annexin A1)
- AKAP13 (A-kinase anchoring protein 13)
- USP53 (ubiquitin specific peptidase 53)
- RBM25 (RNA binding motif protein 25)
- BLZF1 (basic leucine zipper nuclear factor 1)
- ANKRD17 (ankyrin repeat domain 17)
- GOLGB1 (golgin B1)
- PPP1R15A (protein phosphatase 1 regulatory subunit 15A)
- PPP1R13B (protein phosphatase 1 regulatory subunit 13B)
- TPM3 (tropomyosin 3)
- EIF3A (eukaryotic translation initiation factor 3 subunit A)
- SIK3 (SIK family kinase 3)
- EXT1 (exostosin glycosyltransferase 1)
- PRRC2C (proline rich coiled-coil 2C)
- PEAK1 (pseudopodium enriched atypical kinase 1)
- HNRNPC (heterogeneous nuclear ribonucleoprotein C)
- ASH1L (ASH1 like histone lysine methyltransferase)
- ANKHD1 (ankyrin repeat and KH domain containing 1)
- MDM2 (MDM2 proto-oncogene)
- SEPTIN11 (septin 11)
- DST (dystonin)
- PGBD5 (piggyBac transposable element derived 5)
- HMGB2 (high mobility group box 2)
- INTS6 (integrator complex subunit 6)
- HDAC9 (histone deacetylase 9)
- CENPF (centromere protein F)
- ERBIN (erbb2 interacting protein)
- VCL (vinculin)
- CUL3 (cullin 3)
- CALU (calumenin)
- UBR5 (ubiquitin protein ligase E3 component n-recognin 5)
- SPSB1 (splA/ryanodine receptor domain and SOCS box containing 1)
- MYL6 (myosin light chain 6)
- MCU (mitochondrial calcium uniporter)
- TBC1D15 (TBC1 domain family member 15)
- BRD2 (bromodomain containing 2)
- FNIP1 (folliculin interacting protein 1)
- PHACTR4 (phosphatase and actin regulator 4)
- WWTR1 (WW domain containing transcription regulator 1)
- MACC1 (MET transcriptional regulator MACC1)
- UBE2H (ubiquitin conjugating enzyme E2 H)
- OSBPL8 (oxysterol binding protein like 8)
- TMF1 (TATA element modulatory factor 1)
- TUFT1 (tuftelin 1)
- DSG2 (desmoglein 2)
- VGLL3 (vestigial like family member 3)
- GPBP1 (GC-rich promoter binding protein 1)
- NUP98 (nucleoporin 98 and 96 precursor)
- FBXW7 (F-box and WD repeat domain containing 7)
- FBXO11 (F-box protein 11)
- MED13 (mediator complex subunit 13)
- IFRD1 (interferon related developmental regulator 1)
- SERINC5 (serine incorporator 5)
- CSNK1A1 (casein kinase 1 alpha 1)
- LRRFIP2 (LRR binding FLII interacting protein 2)
- ZFC3H1 (zinc finger C3H1-type containing)
- SLC20A2 (solute carrier family 20 member 2)
- MACF1 (microtubule actin crosslinking factor 1)
- DNAJC5 (DnaJ heat shock protein family (Hsp40) member C5)
- PSME4 (proteasome activator subunit 4)
- BAZ1A (bromodomain adjacent to zinc finger domain 1A)
- BRAF (B-Raf proto-oncogene, serine/threonine kinase)
- RIGI (RNA sensor RIG-I)
- ETV6 (ETS variant transcription factor 6)
- MSN (moesin)
- HIVEP2 (HIVEP zinc finger 2)
- MCL1 (MCL1 apoptosis regulator, BCL2 family member)
- SIPA1L1 (signal induced proliferation associated 1 like 1)
- ZFYVE16 (zinc finger FYVE-type containing 16)
- MYO1D (myosin ID)
- RAPGEF2 (Rap guanine nucleotide exchange factor 2)
- HSPA8 (heat shock protein family A (Hsp70) member 8)
- SFPQ (splicing factor proline and glutamine rich)
- ABTB2 (ankyrin repeat and BTB domain containing 2)
- KPNA4 (karyopherin subunit alpha 4)
- TNRC6B (trinucleotide repeat containing adaptor 6B)
- KDM2A (lysine demethylase 2A)
- CAMSAP2 (calmodulin regulated spectrin associated protein family member 2)
- SON (SON DNA and RNA binding protein)
- KAT6A (lysine acetyltransferase 6A)
- PSEN1 (presenilin 1)
- NFAT5 (nuclear factor of activated T cells 5)
- LRBA (LPS responsive beige-like anchor protein)
- MAP1B (microtubule associated protein 1B)
- TTC17 (tetratricopeptide repeat domain 17)
- PPFIBP1 (PPFIB scaffold protein 1)
- GPBP1L1 (GC-rich promoter binding protein 1 like 1)
- DCAF7 (DDB1 and CUL4 associated factor 7)

Decreased expression (100):
FN1, NDRG1, GAPDH, ERO1A, POTEF, ACTG1, S100A6, TMSB10, RPL35A, FNDC3B, ASPH, IGFBP3, ELL2, LIMCH1, FTL, NPEPPS, HMGA1, TOP1, GPRC5A, PTMA, FTH1, HIF1A, YWHAZ, LMO7, LOC112694756,
PGK1, TRIO, ZFP36L1, ITGA2, RPL34, BHLHE40, ERRFI1, RPL8, LPP, CCND1, S100A10, RPL23, SLC5A3, PELI1, TSC22D2, GNAS, KRT7, GRB10, EFNA5, ANXA2, TMSB4X, RPLP1, HSPA5, RPS23, PLOD2,
ISG15, KLF6, MBOAT2, RPL32, NAMPT, SLC38A1, RPS19, CTSB, FAM3C, TMEM123, FAM162A, PKM, CDCP1, NFKBIA, SCD, TM4SF1, SLC2A1, PJA2, F3, ADAM9, CD2AP, RBPJ, RPL11, SACK1A, RPS24,
IFI27, RPS6, TKT, CAPN2, TMEM165, UBA6, CD47, IFITM1, RPS21, CD46, RPL19, ARRDC3, TXNRD1, TANC2, RACK1, MXD1, SERPINB1, AHNAK, IFITM3, EIF1, FUT8, MAL2, B3GNT5, HDLBP, B4GALT5
